Set: Canonical Non-Canonical Roles Variant GSE94013 3
Species: Homo sapiens
Database: Enrichr library RNAseq Automatic GEO Signatures Human
Study: GSE94013
Set type: genes differentially expressed between conditions of a GEO RNA-seq study

Up-regulated or higher (250):
OGT, SYNGR3, MKNK2, GSDMB, RP11-124L9.2, RP11-435I10.4, C14orf39, RP11-1035H13.3, RP11-114H7.1, RELL2, TMEM52B, RRAS, ABCC5, RPL36A-HNRNPH2, YARS1, LONP1, DASS-161H22.6, RP4-803A2.2, CFAP54, PPP1R14BP3, CCT3, RP11-762I7.5, TERB1, IL12RB2, HSPB1,
KCP, RABAC1, TRABD, DAPK3, GAL3ST2, CARS1, ARHGAP27, SLA2, SELENOW, BAD, GARIN1A, FES, BCL3, TUBGCP6, PPP2R5B, TMEM205, RPS9, TRAPPC14, CAPN3, SPAG4, ZNG1C, BORCS5, RP11-648O15.1, DCDC2B, NLRP1,
RP11-599B13.6, ASPNAT, NMRAL1, PTGIR, OAT, RP11-5P18.10, RNF213, UQCRFS1P1, GALK1, UBE2SP1, CTD-2192J16.22, RAB24, ZNFX1, DDRGK1, LITAF, NAXE, MOV10, ARSA, PHKG1, JSRP1, P2RY11, STXBP2, RP11-104G3.7, RP11-326A19.5, TLE6,
ASNSP1, RPL9, AOC3, POLR2J3, TECPR1, TTLL3, RBP5, DEGS1, AC024592.12, SIDT2, PLEKHG4, CCNH, MAPK10, TOM1, KLF16, CERK, AGAP6, GRAP, ABCF3, ATP8B3, NCDN, GGT6, MAPK8IP3, SNX22, LYPLA2,
MICAL3, ADGRL1, RP11-691N7.6, VPS51, AMFR, DBNL, TAGAP, CEL, GABARAPL1, OXLD1, CICP9, NBEAL2, LRFN4, CA15P1, RNASEK-C17orf49, SLC41A1, MRPL41, EMC10, SPCS2P4, LTB4R, THPO, ACAD11, UNC45A, AC006011.4, NUDT22,
CCR10, RP11-159D12.5, PTPN6, RP11-474G23.1, VARS1, ABCB6, GGT1, ABCA7, SUPT5H, SCAND1, LILRB3, SLC3A2, ATP6V0C, RP11-114F3.5, NOVA2, AC104534.3, RRP12, GTPBP2, RGS13, ADAM21, TRAPPC5, CTC-487M23.8, NKX6-2, SLC16A3, CTD-2021K4.1,
CLSTN3, NETO1, ZBTB7B, IFI27L2, RGPD1, ATP13A1, C19orf38, GTF2E1, CH17-39B16.1, GTF2IP20, STAT3, GTF2IP13, AMH, RP11-632C17__A.1, SRXN1, RP11-446E24.4, AC006538.4, CTSS, FBXO44, SH3GLB2, RP11-234B24.6, ATP6V0B, KLF9, UBR4, SNRNP70,
MFSD6, VARS2, SCN4A, SLC12A4, NQO1, CTD-2583A14.9, FASTK, JPT1, CTD-2666L21.2, IGF2R, WNT11, IGFBP7, MIB2, NUMBL, LEF1, PLXNA3, NPIPB5, GLI1, LSMEM2, APOBEC3H, RP11-192H23.4, DUSP4, FAM157A, NLRC5, MIF,
SIL1, ZBTB25, TYMP, RFTN1, CAPRIN2, YIF1A, GSDMA, NPIPB3, NBEAL1, ARL2-SNX15, MCRIP2P1, MARK4, ST8SIA4, AOC2, BOLA2, FAM3A, AC007192.4, CTD-3214H19.4, ZFP36, CTD-2319I12.10, TTC7B, SESN2, CIMIP2A, MRPL28, KHNYN,
GIPC1, JUNB, EPHA2, F8A3, PTPN13, H2AC18, EEIG1, SKIC2, TRERF1, LRRC26, UBE2SP2, ACAP3, UBXN6, VWA7, DAMA-236L13.20, FER1L4, ABHD17A, GGA1, GCN1, PRICKLE4, PRDX1, RAB4B-EGLN2, LLFOS-48D6.2, DNAJB2, RP11-98J23.1

Down-regulated or lower (250):
AC000041.8, AC006386.1, AC008694.2, AC010970.2, AC012005.1, AC012314.1, AC012314.2, AC012314.3, AC012314.4, AC012314.5, AC012314.6, AC019097.7, AC022210.2, AC023283.1, AC073415.2, AC107983.4, AC254944.1, ACAT2, ACSL3, ADAM9, ADI1, AL031664.1, AL135787.1, ALDH5A1, ANLN,
APOC1, APOH, ARL6IP1, ARMCX2, ATF5, B3GLCT, BCLAF1, BNIP3L, C12orf75, C2CD5, C5, CBX5, CD302, CDC20, CDCA2, CDK2, CENPV, CH507-9B2.4, CHL1, CIT, CKAP2L, CNTNAP5, COX6A1P2, COX6CP13, CPN1,
CSRNP2, CTC-360G5.8, CTC-451P13.1, CTD-2313N18.7, CYP51A1, CYTH3, DCAF12, DDC, DENND5A, DEPDC1, DHCR7, DHTKD1, DHX33, DPYSL2, ECT2, ELF4, ERG28, ERI2, ERLEC1P1, ERP27, EXOC6, FADS1, FADS2, FANCC, FCMR,
FEM1AP1, FGF12, FGL1, FKBP5, FZD6, GABRE, GNAQP1, GTF2IP1, GTF2IP4, H3P6, HABP2, HMGB1, HMGB2, HMGCR, HMGCS1, HMGN2, HMGN2P24, HMGN2P36, HMGN2P6, HMGN5, HMMR, HNRNPA1L3, HNRNPCP6, HSPE1P2, HSPE1P3,
IDI1, IGFBPL1, INSIG1, JAKMIP2, KANK2, KCNMB2, KIF20A, KIF4A, KLHDC7A, LDLR, LDLRAD4, LIG1, LIN7A, LIN9, LIPG, LLNLF-173C4.2, LRRCC1, LSS, MAP4K4, MARCKSL1, MDC1, MEST, MIS18BP1, MLEC, MLLT10P1,
MLLT10P2, MMS22L, MOB3B, MSMO1, MT-ATP8, MT-CO1, MT-CO2, MT-CYB, MT-ND1, MT-ND2, MT-ND3, MT-ND4L, MVD, MVK, NBPF1, NCOA4, NEMP1, NPC1L1, NR1H4, NRBP2, NRM, NUCKS1, NUP107, NXPH2, ODF2,
OR7E5P, OTULINL, PANK3, PBK, PBLD, PEG10, PHLDB2, PLEKHB2, PMS2P6, PSMC1P5, PTBP3, RAB3IP, RACGAP1, RBM8A, RDH11, RFC5, RIMS3, RMI2, RNF141, RP11-157G21.2, RP11-15E1.6, RP11-193F5.4, RP11-256K7.1, RP11-25I15.1, RP11-420K14.2,
RP11-435F13.2, RP11-466H18.1, RP11-492M23.2, RP11-563H6.1, RP11-572P18.1, RP11-574M7.1, RP11-587D21.1, RP11-673C5.1, RP11-729L2.2, RP11-777B9.5, RP11-864N7.2, RP11-889L3.1, RP13-585F24.1, RPL12P16, RPL13AP3, RPL13AP7, RPL21P119, RPL27A, RPL34P27, RPL37AP8, RPL41, RPL41P2, RPS26P8, RPS27P29, RPS28P7,
RPSAP11, RTKN2, SCD, SELENOI, SET, SETP4, SGCB, SHD, SINHCAF, SLC19A2, SLC25A1, SLC38A11, SLC38A4, SLC44A2, SNRPF, SPCS3, SPIN4, SREBF1, SREBF2, SSX2IP, ST6GAL1, STARD4, STMN1, TAF9B, TAPT1,
TBC1D5, TMEM237, TMPO, TMT1A, TOMM20P4, TRBV26OR9-2, TRGJP, TRIL, TRIM24, TSLIG3B, TTK, TUBA1B, TUBB4B, UNG, VANGL1, VPS4B, VSIG2, XXBAC-BPG32J3.22, YBX3, ZFP36L2, ZFYVE16, ZNF367, ZNF488, ZNF664, ZNF714
